# DDX17

Organism: Homo sapiens
Source: CM4AI KOLF21J CRISPRi Gene Perturbation Atlas, Harmonizome

Up-regulated genes (264):
KATNBL1, DNAH8, ATP13A5, KLK4, DLX4, DGKA, HHATL, PLPP4, ATP2B3, GNA15, AGAP2, AICDA, HHEX, FOXA2, OPRM1, HBZ, BIN2, LRRC63, VSIR, RHOJ, ADAM2, GPR179, RGCC, FGF7, CORO2B,
ZXDC, CALML6, EPCIP, MMP26, PDCL2, HIGD1B, BBS4, NKX3-1, GFY, MYPN, AMH, USB1, SPINK13, C6orf58, NPPC, CKM, VAMP7, RPL18A, KCNK4, PNLIPRP2, GATA4, SLC23A1, HGD, UBXN10, KLHL31,
SBSN, FAM186A, APOL1, PPBP, TECRL, KCTD8, UNC13C, GPR75, PCDHGA7, TDP2, MGAM, DNAJC22, SIRPB1, ITGAL, GPR12, RAG2, PF4V1, RNASE6, SMIM43, ADRA1B, GUCY2F, PRRT1, RGS6, RAD21L1, TRHR,
INF2, OPTC, KCNV1, PDE6C, SYCP2, VAX2, ALDH8A1, TBC1D3L, MS4A3, LTBP2, SLC25A39, TRAPPC6B, ENTPD8, BRD8, MUC5B, CCDC196, WFDC1, LHX2, TEX19, GMNC, DRD2, MR1, XTBD1, TCF21, H2BW2,
MS4A6E, DOLK, SLC52A1, CHRNA1, HLA-DPA1, TPSG1, PPOX, PCDHB8, PMAIP1, GZMM, STRC, MBOAT4, KIF12, ACTL10, CLEC4G, SYTL3, TLR6, GLT1D1, CXCL1, COL15A1, CFHR3, GATC, CCR3, ZNF114, TMEM217,
HSPB8, SLC22A7, CD22, PTGDS, NCCRP1, C9orf152, PRSS21, C9orf43, MYH13, KCNK3, CCDC184, OR9Q1, HSP90B1, ATP2A1, GATA6, BIN3, DNAJB13, UBE2U, DUSP10, MGAM2, ZNF232, SCAND3, BDKRB2, ABRA, SPATC1,
OR8D4, BCL2, CCN5, SPMIP11, P2RY13, TEX2, RXFP3, FOXE3, APBB1, CDCA7L, LTK, SCRT1, ASPA, SMIM10L2A, ZNF285, SPDYE11, CD300A, CCDC102A, ITGAD, OR2H2, LY6G5C, SLC6A18, CHRFAM7A, SPTSSB, GPR83,
GYPB, TECTB, SEMG1, OTOP1, HEPHL1, MRPL10, NHLRC1, YWHAB, OSR1, OR13A1, FSHR, TMEM208, GCNT7, SCN3A, C4B, IGF1, COL6A5, NDUFAF8, DSG3, ST6GALNAC1, NAPSA, MT1M, GLIS3, IL17B, MYL10,
NPPA, NANOS2, CD226, CRACDL, MKRN3, ROBO2, ASCL2, ZNF471, LMO1, ADGRG3, ANKRD30B, DCDC2C, ARL5C, MYOT, OPRK1, EPHX2, ORAI3, CA1, KLK12, HRCT1, SIGLEC11, CD86, RTCB, OR6J1, DYTN,
PIERCE2, ANO3, DBP, RPL36A, PKHD1L1, H3-5, CREB3L3, EDN2, GADL1, TBC1D10C, SIX3, ZAR1, SLFN12L, CLEC5A, EBF4, CFAP206, IL1RAP, MICU3, LOC122526780, KCNJ5, ICE1, GTPBP6, S100A2, GSTM5, CAPN14,
ARLN, C2orf72, DMRT3, GAS7, TEX101, BTNL2, UTS2R, VAV1, ANKMY2, KLLN, HRG, SLC39A2, THPO, SAG
